Gene set: STK39 knockdown 96h PC3
Species: Homo sapiens
Database: Enrichr library L1000 Kinase and GPCR Perturbations
Set type: genes differentially expressed after knockdown, knockout, mutation or overexpression of the named gene
Resource: https://clue.io/

Up-regulated or higher (300):
A4GNT, ABCC9, ACR, ACTB, ACTG1, ADAM22, ADAM7, ADAMTS8, ADGRV1, AKAP10, AKAP6, ALLC, ANKRD40, AP4E1, ATF7, ATXN3L, AVPR1A, BFSP2, CCDC85C, CCIN, CCT8L2, CDADC1, CDH20, CDK13, CDKL1,
CDKN2D, CDON, CEACAM21, CEACAM3, CEP63, CERNA1, CFAP43, CHAT, CHRM2, CHRM5, CHRNA6, CHRNB4, CLTA, CLUL1, CMA1, COL4A3, COLEC10, CRHR2, CRISP1, CRYBB2P1, CRYGB, CSNK1A1, CTAGE1, CYLC2, CYP2R1,
DCC, DGCR5, DHPS, DIAPH2-AS1, DIAPH3, DKFZP434C153, DNAH6, DOT1L, DPY19L1P1, DRD2, E2F2, EIF4A3, ELK4, EPB41L4A, EPB41L5, EPM2A, F2RL2, FAM114A2, FAM13C, FAM204A, FAM215A, FAM66D, FAM86C1P, FBXO21, FBXO4,
FCGR1A, FGF6, FNDC8, FOXB1, FOXD3, FRAS1, FRMPD4, GAB1, GABARAPL3, GAPDH, GAS8-AS1, GCNT4, GGTLC2, GLE1, GLP2R, GNAT1, GNG13, GNRHR, GPALPP1, GPATCH4, GPR12, GPR176, GPR75, GPX5, GRID2,
GRM5, GRM7, GSTCD, GTPBP1, GZMM, H2AC14, H2BC13, H2BC17, H2BC3, H3-4, H3C1, H3C11, H4C1, H4C2, H4C4, H4C6, H4C8, HIC1, HIF1AN, HMGXB3, HNF4A, HNRNPA2B1, HOXA6, HOXC5, HPSE2,
HS3ST3B1, HSDL2, HTR1E, IFNA10, IFNA16, IFNA21, IFNA4, IFNA5, IFNA8, IL25, IRGC, ITGB1, JHY, KIAA0509, KIF26B, KRT32, KRT35, KRTAP1-3, KRTAP2-4, KRTAP4-7, KRTAP9-9, LATS1, LOC100127886, LOC100129648, LPCAT3,
LRP2BP, LUZP1, MAML3, MAP2K5, MAP3K13, MC3R, MCM3AP, MCPH1, MECP2, MGAT3, MGAT5, MKS1, MTMR7, MTNAP1, MTOR, MTRF1, MTSS2, MUSK, MYCBP2, NCR1, NDST3, NDUFA2, NEUROD4, NFIX, NIPSNAP3B,
NOX3, NPR2, NPVF, NRDE2, NSUN7, OCLM, OCM2, OGFR, OMP, OR10H3, OR11A1, OR1A2, OR2F2, OR7A10, OR7A17, OR7E19P, P2RX2, P2RY4, PBRM1, PCNX1, PCYT1A, PFKFB4, PIN1P1, PITPNM3, PKD1L1-AS1,
PKD2L2, PLEKHH3, PMFBP1, PPARA, PPBPP2, PRDM5, PRDM9, PRKG1, PROP1, PRY, PSG1, PSG2, PTTG2, PVT1, RAB9BP1, RARS2, RASGRF1, RBMY2FP, REL, REXO4, RFXAP, RNF17, RPL12, RPL24, RPS20,
RPS6KA6, RREB1, S100G, SASH3, SHH, SIRT3, SLC25A30, SLC2A11, SLC30A4, SLC4A10, SLC5A4, SLC6A2, SMIM2, SOS2, SOX30, SP4, SPACA1, SPATA31F2P, SPATA6L, SPICE1, SPIN2A, SSTR1, STK3, SYCP1, TACR3,
TAS2R16, TBX4, TBX5, TCP10L, TEX12, TEX13A, THAP9, TIMP1, TNP2, TNR, TOP3A, TPT1, TREX2, TRHR, TRIM3, TRPC5, TSBP1, TSGA10, TULP2, UBE2I, UBE3A, VHL, VSTM4, VWA7, ZBTB3,
ZBTB33, ZBTB6, ZFP36L1, ZFP69B, ZHX3, ZKSCAN8, ZNF214, ZNF221, ZNF234, ZNF391, ZNF440, ZNF471, ZNF480, ZNF528, ZNF549, ZNF550, ZNF614, ZNF695, ZNF710, ZNF780B, ZNF79, ZNF81, ZNF835, ZNF839, ZXDB

Down-regulated or lower (300):
DCAF13, MBOAT7, GRIK5, GPR32, SIRPB1, ABI2, MTHFR, OR2B6, OR1D2, CRYBA1, OR2B2, PPIAL4A, CACNG5, OBSCN, RPS7, SIGLEC7, C8orf44, TRAPPC12, FBXW10B, LZTS1, LHX5, PRDM13, IRS4, ASAP2, CNGB3,
BTBD7, UCP3, ADCY10, TBCE, GRIN2D, DNAJA4, GRSF1, ART1, GRM2, IBTK, ELP6, FSHR, GNAI3, IFNA6, GPR107, KCNH1, LOC257152, ZNF257, YME1L1, RGR, RBMXL2, GGCX, CRYGC, HLA-DOA, TMC7,
OR12D2, ASIC3, RSPH6A, PBOV1, OR10H1, GCN1, CSNK1G1, PDE7B, OR2F1, BMP8A, ZFP64, TRPC7, ZC3H7B, HGC6.3, FAM224A, MYH15, MTNR1A, LOC57399, EDA, CASP10, ADAM18, CLEC4E, UBE4A, RUNX2, HIVEP3,
GEMIN7, PCDHB1, GLRA2, PRKG2, NECAB2, PAX9, ZNF324B, TREH, TEX28, ANXA2P3, KHDRBS1, DGCR11, RGSL1, WNT2B, SCIN, ADAM3A, DYNC1I2, APOL2, TCP10L3, ATP5MC2, HOXB8, CYP2A7P1, TLE6, POU3F4, OSM,
EXTL1, ITGAE, BTC, NRG2, OR1A1, ZNF280B, GABRG3, FLJ11292, LOC220077, RNF126P1, MTFR1, MTMR8, MT4, ZNF235, NAALADL1, FBXO40, COX6A2, KCND1, SPG21, GJD2, TSPY1, CYP3A4, RWDD3, IFIH1, C1QL1,
PI15, DTNB, MYL6B, RFX3, SRY, EBLN2, CYLC1, POU4F3, EMC2, DCAKD, OR2H2, KCNH6, MYO7B, NR2C1, AVPR2, OR7E87P, CCR4, RIF1, SLC1A7, WNT1, ITGB3BP, ARMH3, TEX13B, FEZ2, R3HDM1,
SHANK1, DMC1, CNGB1, EIF2AK2, GPN2, HAT1, HTR5A, NPHP1, TEX15, FAM120C, CR1, ZNF208, ZNF518A, NUP214, BMP8B, HAUS5, ALDOAP2, IL5RA, LMTK1, KRT84, RTEL1, WRNIP1, CD40, ETV7, TRGV5,
GPR37L1, PRDM16, GABRA3, TAS2R7, DIPK2B, H1-1, GUCY2F, LOC100130741, PLA2G3, EIF2B4, LINC01711, UNC50, PAOX, CAND2, NRP2, WNT6, NPY2R, DDX54, NPHS1, HDAC1, RDH14, LAMA1, ORC3, ZNF280A, ADAM20,
ZIC4, PRAMEF12, FRMD1, COX5B, LETM1, CHRNE, DLGAP2, PLA2R1, MYL10, ACTL7B, GSN-AS1, LHCGR, EIPR1, SPR, TEX41, FKBP3, GUCY1A2, KCNC3, OR2S2, OR7C1, KIR3DX1, NF1, RIPK2, CST8, SLC14A2,
CLEC1A, RHO, YWHAQ, ADH7, F2RL3, PIGF, BCAN, MON1B, ENOPH1, FOXP3, ASB6, IL1RN, KIF25, TIMELESS, UNC13A, RFC5, HPS1, LILRP2, SLC5A5, MIER2, PYGM, DLL3, INSL6, MIP, IFT25,
GP6, CLASP1, IL18BP, STRA6, GREB1L, TFDP3, LRRN2, MRPL33, RPS3A, ELAC1, ICOSLG, RARB, DDR1-DT, PLAC4, EIF4E2, GPR21, EFR3B, TBX6, WASHC5, HSD17B3, KCNV2, SSX5, EYA3, SCNN1G, ATP1B4,
HUNK, C13ORF41, OPRM1, AGO1, FETUB, CCDC70, KIR2DS3, NUP54, KCNC2, ZNF442, SLC66A1, FLT1, CDC73, TRBV10-2, SLC68A1, TMEM212, ACKR2, SMG7-AS1, FAM182B, MLN, RAD54L, CYP2C18, EFNB3, BCL9, MYOZ1
